Gene list: Phenylephrine (hydrochloride)_HCT15
Species: Homo sapiens
Database: Harmonizome dataset Tahoe Therapeutics Tahoe 100M Perturbation Atlas
Description: Phenylephrine (hydrochloride) perturbation in HCT15 cell line (Tahoe Therapeutics)
Set type: drug perturbation
Association: gene-drug perturbation associations by differential expression of gene following drug perturbation
Measurement: gene expression by RNA-seq

Increased expression (100):
- P4HB (prolyl 4-hydroxylase subunit beta)
- ERRFI1 (ERBB receptor feedback inhibitor 1)
- GOLGA4 (golgin A4)
- ARF4 (ARF GTPase 4)
- GBE1 (1,4-alpha-glucan branching enzyme 1)
- TXNRD1 (thioredoxin reductase 1)
- TPM4 (tropomyosin 4)
- AHNAK (AHNAK nucleoprotein)
- SLC2A3 (solute carrier family 2 member 3)
- DSCAM (DS cell adhesion molecule)
- TMEM41B (transmembrane protein 41B)
- ENO1 (enolase 1)
- WAC (WW domain containing adaptor with coiled-coil)
- OGA (O-GlcNAcase)
- NUP58 (nucleoporin 58)
- FDPS (farnesyl diphosphate synthase)
- TTC3 (tetratricopeptide repeat domain 3)
- P4HA1 (prolyl 4-hydroxylase subunit alpha 1)
- ZNF292 (zinc finger protein 292)
- PABPC1 (poly(A) binding protein cytoplasmic 1)
- VMP1 (vacuole membrane protein 1)
- ARL5B (ARF like GTPase 5B)
- ZNF638 (zinc finger protein 638)
- HSPA9 (heat shock protein family A (Hsp70) member 9)
- DSPP (dentin sialophosphoprotein)
- SUCO (SUN domain containing ossification factor)
- YME1L1 (YME1 like 1 ATPase)
- SEC31A (SEC31 homolog A, COPII component)
- KTN1 (kinectin 1)
- TOP2A (DNA topoisomerase II alpha)
- UBA6 (ubiquitin like modifier activating enzyme 6)
- HELZ (helicase with zinc finger)
- SQSTM1 (sequestosome 1)
- RBM25 (RNA binding motif protein 25)
- USP34 (ubiquitin specific peptidase 34)
- LRBA (LPS responsive beige-like anchor protein)
- SRP54 (signal recognition particle 54)
- SRRM1 (serine and arginine repetitive matrix 1)
- RAB18 (RAB18, member RAS oncogene family)
- PJA2 (praja ring finger ubiquitin ligase 2)
- RBM39 (RNA binding motif protein 39)
- BIRC6 (baculoviral IAP repeat containing 6)
- PGK1 (phosphoglycerate kinase 1)
- HSP90AB1 (heat shock protein 90 alpha family class B member 1)
- INSIG2 (insulin induced gene 2)
- SEC24A (SEC24 homolog A, COPII component)
- MT2A (metallothionein 2A)
- SET (SET nuclear proto-oncogene)
- PAPOLA (poly(A) polymerase alpha)
- CENPF (centromere protein F)
- RBPJ (recombination signal binding protein for immunoglobulin kappa J region)
- GOLGB1 (golgin B1)
- NPM1 (nucleophosmin 1)
- AGPAT5 (1-acylglycerol-3-phosphate O-acyltransferase 5)
- GNAI3 (G protein subunit alpha i3)
- RNF24 (ring finger protein 24)
- FHIP1A (FHF complex subunit HOOK interacting protein 1A)
- ZNF654 (zinc finger protein 654)
- CTNNA1 (catenin alpha 1)
- KMT2E (lysine methyltransferase 2E (inactive))
- RSL1D1 (ribosomal L1 domain containing 1)
- PDCD4 (programmed cell death 4)
- TPM3 (tropomyosin 3)
- SCAF11 (SR-related CTD associated factor 11)
- GSK3B (glycogen synthase kinase 3 beta)
- PLAUR (plasminogen activator, urokinase receptor)
- ITGA2 (integrin subunit alpha 2)
- PPP1R15A (protein phosphatase 1 regulatory subunit 15A)
- ERO1A (endoplasmic reticulum oxidoreductase 1 alpha)
- SMG1 (SMG1 nonsense mediated mRNA decay associated PI3K related kinase)
- KLF6 (KLF transcription factor 6)
- BNIP3L (BCL2 interacting protein 3 like)
- LTN1 (listerin E3 ubiquitin protein ligase 1)
- KIAA1217 (KIAA1217)
- FTL (ferritin light chain)
- WRN (WRN RecQ like helicase)
- UACA (uveal autoantigen with coiled-coil domains and ankyrin repeats)
- MCL1 (MCL1 apoptosis regulator, BCL2 family member)
- KDM7A (lysine demethylase 7A)
- EP300 (EP300 lysine acetyltransferase)
- ZNF451 (zinc finger protein 451)
- YEATS2 (YEATS domain containing 2)
- EZR (ezrin)
- PTGES3 (prostaglandin E synthase 3)
- RAB6A (RAB6A, member RAS oncogene family)
- ROCK1 (Rho associated coiled-coil containing protein kinase 1)
- ANKRD36 (ankyrin repeat domain 36)
- PLOD2 (procollagen-lysine,2-oxoglutarate 5-dioxygenase 2)
- TM9SF3 (transmembrane 9 superfamily member 3)
- TENT2 (terminal nucleotidyltransferase 2)
- RB1CC1 (RB1 inducible coiled-coil 1)
- CSDE1 (cold shock domain containing E1)
- SETD5 (SET domain containing 5)
- COPB1 (coat protein complex I subunit beta 1)
- BCLAF1 (BCL2 associated transcription factor 1)
- CSNK1A1 (casein kinase 1 alpha 1)
- KHDRBS1 (KH RNA binding domain containing, signal transduction associated 1)
- WASHC4 (WASH complex subunit 4)
- PTBP3 (polypyrimidine tract binding protein 3)
- KDM6A (lysine demethylase 6A)

Decreased expression (100):
- HSPA5 (heat shock protein family A (Hsp70) member 5)
- FAT1 (FAT atypical cadherin 1)
- HSP90B1 (heat shock protein 90 beta family member 1)
- LOC112694756 (uncharaterized LOC112694756)
- TMSB10 (thymosin beta 10)
- PTMA (prothymosin alpha)
- HSP90AA1 (heat shock protein 90 alpha family class A member 1)
- RPL35A (ribosomal protein L35a)
- TPT1 (tumor protein, translationally-controlled 1)
- MSI2 (musashi RNA binding protein 2)
- RPLP1 (ribosomal protein lateral stalk subunit P1)
- EEF2 (eukaryotic translation elongation factor 2)
- FHIT (fragile histidine triad diadenosine triphosphatase)
- TENM3 (teneurin transmembrane protein 3)
- INTS6 (integrator complex subunit 6)
- WWOX (WW domain containing oxidoreductase)
- ZNRF3 (zinc and ring finger 3)
- HOXB3 (homeobox B3)
- SMYD3 (SET and MYND domain containing 3)
- FUS (FUS DNA/RNA binding protein)
- GAPDH (glyceraldehyde-3-phosphate dehydrogenase)
- RAD51B (RAD51 paralog B)
- LRRC23 (leucine rich repeat containing 23)
- RPS24 (ribosomal protein S24)
- FLNA (filamin A)
- WSB1 (WD repeat and SOCS box containing 1)
- SPIDR (scaffold protein involved in DNA repair)
- SERINC5 (serine incorporator 5)
- SLC2A1 (solute carrier family 2 member 1)
- AGAP1 (ArfGAP with GTPase domain, ankyrin repeat and PH domain 1)
- CADPS (calcium dependent secretion activator)
- TGFB1 (transforming growth factor beta 1)
- RPS6 (ribosomal protein S6)
- SUMF1 (sulfatase modifying factor 1)
- S100A10 (S100 calcium binding protein A10)
- NFIA (nuclear factor I A)
- RNF43 (ring finger protein 43)
- RPL38 (ribosomal protein L38)
- FRMD5 (FERM domain containing 5)
- ACTG1 (actin gamma 1)
- ANKHD1 (ankyrin repeat and KH domain containing 1)
- ARID1B (AT-rich interaction domain 1B)
- KDM4B (lysine demethylase 4B)
- HDLBP (high density lipoprotein binding protein)
- LASP1 (LIM and SH3 protein 1)
- RPLP0 (ribosomal protein lateral stalk subunit P0)
- RAB7A (RAB7A, member RAS oncogene family)
- RPL30 (ribosomal protein L30)
- SLC25A37 (solute carrier family 25 member 37)
- GNB1 (G protein subunit beta 1)
- HMGB1 (high mobility group box 1)
- SLC16A3 (solute carrier family 16 member 3)
- CTBP2 (C-terminal binding protein 2)
- RPS13 (ribosomal protein S13)
- RPLP2 (ribosomal protein lateral stalk subunit P2)
- POLR2A (RNA polymerase II subunit A)
- SLCO1B3-SLCO1B7 (SLCO1B3-SLCO1B7 readthrough)
- ZSWIM6 (zinc finger SWIM-type containing 6)
- CACNB4 (calcium voltage-gated channel auxiliary subunit beta 4)
- FNDC3B (fibronectin type III domain containing 3B)
- NIPBL (NIPBL cohesin loading factor)
- DYNC1H1 (dynein cytoplasmic 1 heavy chain 1)
- PRDM2 (PR/SET domain 2)
- RCC1 (regulator of chromosome condensation 1)
- RPS20 (ribosomal protein S20)
- ARF1 (ARF GTPase 1)
- EIF4G3 (eukaryotic translation initiation factor 4 gamma 3)
- HELLS (helicase, lymphoid specific)
- NUFIP2 (nuclear FMR1 interacting protein 2)
- ACBD6 (acyl-CoA binding domain containing 6)
- CALR (calreticulin)
- SLC5A3 (solute carrier family 5 member 3)
- NASP (nuclear autoantigenic sperm protein)
- TRIO (trio Rho guanine nucleotide exchange factor)
- FARP1 (FERM, ARH/RhoGEF and pleckstrin domain protein 1)
- CEMIP2 (cell migration inducing hyaluronidase 2)
- SLC9A1 (solute carrier family 9 member A1)
- HNRNPA2B1 (heterogeneous nuclear ribonucleoprotein A2/B1)
- ZNF37A (zinc finger protein 37A)
- SLCO1B3 (solute carrier organic anion transporter family member 1B3)
- SLC12A2 (solute carrier family 12 member 2)
- MAP4 (microtubule associated protein 4)
- BZW2 (basic leucine zipper and W2 domains 2)
- AIG1 (androgen induced 1)
- HMGA2 (high mobility group AT-hook 2)
- CFAP44 (cilia and flagella associated protein 44)
- ANKRD11 (ankyrin repeat domain 11)
- PARD3 (par-3 family cell polarity regulator)
- DYNC2I1 (dynein 2 intermediate chain 1)
- ZRANB3 (zinc finger RANBP2-type containing 3)
- LDHA (lactate dehydrogenase A)
- CCND1 (cyclin D1)
- ELOVL6 (ELOVL fatty acid elongase 6)
- H1-0 (H1.0 linker histone)
- LMNA (lamin A/C)
- RPL28 (ribosomal protein L28)
- CFAP97 (cilia and flagella associated protein 97)
- MAGI3 (membrane associated guanylate kinase, WW and PDZ domain containing 3)
- ASCC3 (activating signal cointegrator 1 complex subunit 3)
- PLCB4 (phospholipase C beta 4)
